Organism: Rattus norvegicus
Source: Enrichr library Drug Perturbations from GEO
Set type: genes differentially expressed after treatment with a drug or compound
Resource: http://www.ncbi.nlm.nih.gov/geo/

Up-regulated or higher (277):
Timp2, Rpl17, Ifitm3, B4galt6, Glul, Il6r, Cxcl1, Serpinh1, Ubb, Psme2, Hnrnpab, Map2k2, Larp1b, Ldha, Kcnj11, Psmd11, Rps14, Mgp, Slc28a2, Ppp2r5a, Pja2, Cox5a, Ppp3ca, Wbp4, Pdk2,
Neu2, Rhob, Slc25a5, Myh4, Ndufv2, LOC100361879, Hsp90aa1, Ybx1, Dnajb5, Slc41a3, Gnai3, Vcp, Naga, Myc, Fmod, Morf4l2, Rpl23a-ps20, Trim63, Tnnc2, Rpl10, Tle5, Rxra, Napa, mt-Nd5, Angpt2,
Prdx2, Ppp1r1a, Psme1, Lamc1, Cap2, Ndufb5, Ndufs1, Col1a1, Mdh2, Irf1, Gnas, Mdh1, Atp1a2, Aldh1a1, Hsph1, Bin1, Sparc, Acadm, Mapk14, Rpl7a, Pcolce, Mt2, Tpm1, Padi2, Ak3,
Fau, Nek7, Rps16, Acsl6, Pdha1, Ca3, Atp2a1, Hnrnpf, Vegfb, Cd55, Rabac1, Rpl22, Idh3g, Gnb1, Ak1, Uqcrfs1, Cavin3, mt-Co3, Slc25a4, St13, Psap, Txnip, Rpl23, Maoa, Mpst,
Pafah1b1, Rps3a, Arl4a, Nfkbia, Cdc42ep3, Idh2, Tufm, Rplp0, Rpl17-ps1, Atp5f1b, Akr1a1, Ddx3x, Rpl36, S100a8, Uba52, Rps3, Ptp4a2, Grb14, Nme2, Sod3, Sgk1, Got1, Bsg, Cdc37, Tpi1,
Ndufa3, Txnrd1, Akap12, Myl3, Mapkapk3, Ccng1, Cst3, Mybpc2, Mapkapk2, Sdc4, Auh, Pvalb, Calm1, Atp5po, Eef2k, Foxn3, Cox6a2, Eif4a2, Ndufb2, Clu, Uqcr11, Uqcc2, Cox5b, Slc25a11, Nphp1,
Junb, Vdac1, Atp5f1e, Cish, Gstm7, Cebpb, Cnn3, Ube2g2, Actn2, Rrad, Nedd4, Klf9, Rps9, Atp2a2, Slc3a2, Sncg, Ppp1cb, mt-Nd2, Higd2a, Gapdh, Lcn2, Calm3, Rgcc, Prx, Hk2,
Atp9b, Tcap, Dnaja4, Icam1, Myl11, Fh, Rack1, Gas6, Pygm, Psmb4, Mpc1, S100a10, Trappc6b, Ckmt2, Ackr3, Selp, Il6, Ppp1r2, Nfkb1, Oat, Gadd45a, Gpx4, Cox8b, Serpine2, RT1-T24-4,
Ppp2cb, Hsp90b1, Huwe1, P4ha1, Igf2, Nbl1, Rpl3l, Nr4a1, Mybpc1, Hspa5, Cxcl10, Ubr5, Lyve1, Ubqln1, Selenow, Mstn, Errfi1, Pabpc4, Slc37a4, Pmp22, Nop58, Sult1a1, Ndufb10, Zfp106, Phkg1,
Slc16a3, Adm, Ucp3, Atp5pf, Cebpd, Phka1, Mt1a, Aqp1, Pecam1, Jph2, Tmod1, Snrpn, Mgst3, Tnni2, Litaf, Pkm, Gyg1, Chrnb1, Atp1a1, Dcaf6, Hsp90ab1, Chad, Col1a2, Pfkm, Eef2,
Rps24l7, Slc6a8, Jtb, Ndufs7, Rab11fip3, Pdk4, Xdh, Atp6v0c, Kcna5, Gpd1, Zfp36, Ccl2, Adrb2, Eno3, Socs3, Tsc22d1, Hadhb, Mpz, Asb2, Rps7, Kif13a, Ndufa8, Cacna1s, Rpl15, H19,
Col15a1, Vegfa

Down-regulated or lower (322):
Acaa2, Acadl, Acadvl, Acta1, Actc1, Actg1, Akr1b1, Aldoa, Alpl, Ankrd1, Ap2m1, Aph1a, Apoe, Arf1, Arfgap2, Arpc4, Asph, Atp1b1, Atp1b3, Atp5f1c, Atp5pb, Atp5pd, Atp6v1f, B2m, Bgn,
Bhlhe41, Blmh, Btf3l4, Cacna2d1, Calr, Calu, Canx, Capza2, Casq1, Cbfb, Cd151, Cd24, Cd63, Cd81, Cdc42, Chrna1, Churc1, Cited2, Ckm, Col3a1, Cox4i1, Cox6a1, Cox7a2, Cox7a2l, Cox8a,
Cpt1b, Crip2, Crp, Cryab, Csde1, Csf1, Csrp3, Ctdsp1, Ctsb, Ctsl, Cxxc5, Cyc1, Cycs, Cyth2, Dact2, Dapk2, Dbp, Ddit3, Ddr1, Ddt, Decr1, Des, Dlk1, Dnaja1, Dtd1,
Dusp1, Dynll1, Dynlrb1, Eaf1, Ech1, Eef1a1, Eef1a2, Eef1g, Efna1, Egr1, Eif4e2, Eif4g2, Eloc, Eno1, Fabp3, Fabp4, Fabp5, Fis1, Flnc, Flot1, Flot2, Fmc1, Fn3k, Fos, Foxs1,
Ftl1, Fxyd1, G0s2, Gabarapl2, Galm, Gipc1, Gng5, Gpc1, Gpx1, Grb10, Gstm2, H1f0, H2az1, HBA1, Hbb-b1, Hdac2, Hes1, Hnrnpa3, Hnrnpu, Hras, Hspa8, Hspa9, Hspb1, Hspb6,
Id1, Id3, Jun, Kcnj8, Klf10, Klf6, Klhl41, Klk1, Lamtor1, Lbh, Ldb3, Ldhb, Lgals1, Hbbl1, LOC100361259, LOC100362049, LOC100362110, Rpl19l4, LOC100366233, Rbm39, LOC257642, Micos13, LOC499355, LOC501503, LOC687048,
Rpl32l3, Cox6b1, Stmp1, Loxl1, Lpl, Lum, Map1lc3a, Map2k6, Mapk3, Mapk6, Meox2, Mmp14, Mrpl45, Mrpl52, mt-Atp6, mt-Co1, mt-Co2, mt-Cytb, mt-Nd1, mt-Nd4, Myadm, Mybph, Myf6, Myh3, Myh8,
Myl12a, Myl2, Myl4, Myl6b, Mylk2, Myod1, Myog, Naca, Ndrg2, Ndufa9, Ndufab1, Ndufb3, Ndufb4, Ndufb6, Ndufb9, Ndufc1, Neb, Nexn, Ngfr, Nnt, Nr1d1, Nr1d2, Nrarp, Nudt4, Nutf2,
Olr1469, OLR1696, Orai1, Pdhb, Pdlim3, Pex14, Pf4, Pfn1, Pgam2, Pgk1, Pgm1, Phb2, Plk1, Pmepa1, Pnrc2, Postn, Ppia, Ppif, Ppp1ca, Ppp1cc, Ppp2r1a, Prkar1a, Psma2, Psmb3, Psmc1,
Psmd2, Psmd4, Psme4, Ptp4a1, Rab10, Rab5b, Rara, C8h15orf61, Hmgb2l2, Cd36l1, Rpl10a, Rpl12, Rpl13a, Rpl18, Rpl18a, Rpl19, Rpl21, Rpl24, Rpl26, Rpl27, Rpl27a, Rpl3, Rpl30, Rpl31, Rpl35,
Rpl39, Rpl4, Rpl41, Rpl8, Rpl9, Rps11, Rps12, Rps23, Rps25, Rps26, Rps27a, Rps27l, Rps29, Rps6, Rpsa, RT1-Ba, RT1-CE16, RT1-Cl, RT1-Da, RT1-DOa, Scarb1, Scd, Schip1, Sdha, Sdhaf2,
Serbp1, Serinc1, Sirt2, Slc16a1, Slc25a3, Slc2a4, Smpx, Snrnp70, Snrpel1, Sod1, Ssr3, Stat5b, Tcn2, Tcp11l2, Tecr, Tfrc, Timm17a, Timm23, Tjp1, Tma7, Tmem255b, Tmem259, Tmsb10, Tmsb4x, Tnfrsf21,
Tnni1, Tnnt3, Tomm20, Tomm6, Tprg1l, Tpt1, Trim54, Trim8, Tspan3, Tspan8, Tuba1b, Tuba1c, Tubb5, Txn2, Ubc, Ubxn1, Ucp2, Uqcrc2, Use1, Vim, Zfand6, Zfp36l1, Zfp580

Gene set: methylprednisolone 6741 rat GSE490 sample 3661
Study: GSE490
